Organism: Homo sapiens
Source: Harmonizome dataset CM4AI KOLF21J CRISPRi Gene Perturbation Atlas
Set type: gene perturbation
Association: gene-gene perturbation associations by differential expression of gene A following perturbation of gene B
Measurement: gene expression by RNA-seq

Increased expression (222):
RNF183, CCDC89, TLDC2, IL16, ASIC1, LOC102724877, ASIC4, NPIPB8, CLEC14A, OPN4, MYO16, IL1RN, ATOH7, TREML1, VCX3A, VCX3B, COL15A1, S100A1, BTBD16, ZC2HC1B, DLK1, RERGL, OR11G2, APOL1, ADTRP,
DLK2, PTPN7, TGM4, PADI4, ZPLD1, NLRP6, NLRP3, ASCL3, C5orf46, LOXL4, ICAM4, IRX5, IRX1, SHD, PRSS36, RBM44, PRSS41, KLRK1, LRRTM2, NPPB, CHADL, NAPSA, KCNAB3, CD93, LRIT3,
PDILT, SCARA5, LBHD1, SECTM1, CALCA, PTPRH, AMBP, EDAR, SPATA31G1, SSTR1, OR10A6, BSX, TRIM74, MS4A13, PECAM1, PRR4, SPDYC, MFAP5, DIRAS3, ASPA, FAM186B, LILRB3, PLCH2, UCP1, LRRC55,
TKTL1, CXorf65, NHLRC4, TNFRSF14, NDP, ANKRD55, LHX9, OR4D2, INCA1, B4GALNT2, PLA2G12B, TMPRSS7, ITGB2, KCNV1, ZFP92, MYMK, CLEC18C, MUC17, LMOD2, FOXE3, HCLS1, CPHXL, RANBP3L, LYPD5, MOS,
ART1, LITAFD, OR52N4, GCNT3, GOLGA8R, ZNF831, TEX29, ETV3L, CASQ1, IL24, KCNA2, LRRC8C-DT, EFCC1, ORM2, ALDH3A1, MOBP, SMIM43, SPDYE9, KASH5, HHIPL2, P2RX7, MT4, TMEM150B, PTH1R, CALML5,
ROPN1B, POU3F3, EPO, PSORS1C1, PROP1, CYP21A2, CARNS1, ALX4, PPEF2, F5, MMP1, GBA3, CLEC7A, CPSF4L, APLNR, SLC13A1, LCT, CEBPA, SV2C, C11orf97, CLRN1, CXCR5, ZNF132, GNA15, A3GALT2,
H1-6, SLC25A52, HTD2, CBLIF, UPK1A, NACA, BLVRB, RPL10A, ATG12, MTDH, MYL12B, C7orf78, BRF2, CHCT1, CPLX2, ZAN, CCDC59, BSPRY, IDUA, BEST2, ACSM1, CC2D2B, NCAM1, GPANK1, DHX37,
SPCS2, PXDNL, MRPL33, APBA2, GCAT, RPL17, ATP6V0B, SLC36A1, GMFG, PCDHGB1, GALR2, MTMR11, RPS21, MND1, ARMCX4, FADS3, STOX1, PROX1, CD99, RTL8C, VAMP8, KPNB1, C11orf68, SLC52A3, SLC7A11,
UBB, SELENON, TUBGCP2, KRT18, SHARPIN, MAP2K4, LYAR, CDV3, ZNF710, LAMA3, MEIOC, LTBP4, CPS1, CIRBP, CFL2, ATRAID, MRPS12, ERP29, RHBDF2, MYOM1, DLG5, TMEM170A

Decreased expression (120):
- NRP2 (neuropilin 2)
- GPR171 (G protein-coupled receptor 171)
- CPED1 (cadherin like and PC-esterase domain containing 1)
- IGFBP5 (insulin like growth factor binding protein 5)
- ZFP3 (ZFP3 zinc finger protein)
- SLC13A5 (solute carrier family 13 member 5)
- PCDHA5 (protocadherin alpha 5)
- POMC (proopiomelanocortin)
- TSPAN8 (tetraspanin 8)
- WFDC8 (WAP four-disulfide core domain 8)
- GJA5 (gap junction protein alpha 5)
- ADAM29 (ADAM metallopeptidase domain 29)
- KCTD4 (potassium channel tetramerization domain containing 4)
- ARRDC2 (arrestin domain containing 2)
- MFAP4 (microfibril associated protein 4)
- TMEM191C (transmembrane protein 191C)
- OR10A2 (olfactory receptor family 10 subfamily A member 2)
- RTP1 (receptor transporter protein 1)
- ADRB2 (adrenoceptor beta 2)
- GNLY (granulysin)
- ARSI (arylsulfatase family member I)
- MMP19 (matrix metallopeptidase 19)
- IFIT2 (interferon induced protein with tetratricopeptide repeats 2)
- SP100 (SP100 nuclear body protein)
- FAM131C (family with sequence similarity 131 member C)
- PCDHA13 (protocadherin alpha 13)
- C4orf50 (chromosome 4 open reading frame 50)
- CER1 (cerberus 1, DAN family BMP antagonist)
- ULBP3 (UL16 binding protein 3)
- CCDC27 (coiled-coil domain containing 27)
- MEIS2 (Meis homeobox 2)
- TM4SF19 (transmembrane 4 L six family member 19)
- CD52 (CD52 molecule)
- DNAAF19 (dynein axonemal assembly factor 19)
- ZRANB3 (zinc finger RANBP2-type containing 3)
- DPY19L2 (dpy-19 like 2)
- DCAF1 (DDB1 and CUL4 associated factor 1)
- SMIM29 (small integral membrane protein 29)
- KLHL7 (kelch like family member 7)
- RGP1 (RGP1 partner of RAB6A GEF complex)
- SMPDL3B (sphingomyelin phosphodiesterase acid like 3B)
- ZNF408 (zinc finger protein 408)
- FBXL16 (F-box and leucine rich repeat protein 16)
- SPATA7 (spermatogenesis associated 7)
- QKI (QKI, KH domain containing RNA binding)
- LHPP (phospholysine phosphohistidine inorganic pyrophosphate phosphatase)
- CWC22 (CWC22 spliceosome associated protein)
- RABGGTA (Rab geranylgeranyltransferase subunit alpha)
- TNRC6B (trinucleotide repeat containing adaptor 6B)
- CDC37 (cell division cycle 37, HSP90 cochaperone)
- VPS37D (VPS37D subunit of ESCRT-I)
- MAP4K5 (mitogen-activated protein kinase kinase kinase kinase 5)
- HIVEP2 (HIVEP zinc finger 2)
- HDAC4 (histone deacetylase 4)
- RB1 (RB transcriptional corepressor 1)
- PNPT1 (polyribonucleotide nucleotidyltransferase 1)
- RPGRIP1 (RPGR interacting protein 1)
- LRRC66 (leucine rich repeat containing 66)
- HDAC11 (histone deacetylase 11)
- ARFGAP1 (ARF GTPase activating protein 1)
- KCTD12 (potassium channel tetramerization domain containing 12)
- PARP2 (poly(ADP-ribose) polymerase 2)
- RNF10 (ring finger protein 10)
- IL17D (interleukin 17D)
- CAPN11 (calpain 11)
- RNF130 (ring finger protein 130)
- PTPN14 (protein tyrosine phosphatase non-receptor type 14)
- TRPC4AP (transient receptor potential cation channel subfamily C member 4 associated protein)
- OPN1SW (opsin 1, short wave sensitive)
- ZNF446 (zinc finger protein 446)
- PTAFR (platelet activating factor receptor)
- PPP1R9B (protein phosphatase 1 regulatory subunit 9B)
- LOC124903233 (uncharacterized LOC124903233)
- OAF (out at first homolog)
- IKZF3 (IKAROS family zinc finger 3)
- CSTL1 (cystatin like 1)
- SBNO2 (strawberry notch homolog 2)
- TMEM278 (transmembrane protein 278)
- MROH7 (maestro heat like repeat family member 7)
- KLF12 (KLF transcription factor 12)
- UBE2D3 (ubiquitin conjugating enzyme E2 D3)
- MYADM (myeloid associated differentiation marker)
- MYO15A (myosin XVA)
- GSR (glutathione-disulfide reductase)
- GGT7 (gamma-glutamyltransferase 7)
- HELB (DNA helicase B)
- RYR3 (ryanodine receptor 3)
- MED28 (mediator complex subunit 28)
- CCPG1 (cell cycle progression 1)
- RAB6A (RAB6A, member RAS oncogene family)
- LYPD1 (LY6/PLAUR domain containing 1)
- PDCL3 (phosducin like 3)
- CLDN15 (claudin 15)
- SLC15A3 (solute carrier family 15 member 3)
- GTF3C1 (general transcription factor IIIC subunit 1)
- ZNF260 (zinc finger protein 260)
- CYB5R1 (cytochrome b5 reductase 1)
- OR2AG2 (olfactory receptor family 2 subfamily AG member 2)
- PAPLN (papilin, proteoglycan like sulfated glycoprotein)
- DNER (delta/notch like EGF repeat containing)
- RAB25 (RAB25, member RAS oncogene family)
- FRG1 (FSHD region gene 1)
- REDIC1 (regulator of DNA class I crossover intermediates 1)
- MLH1 (mutL homolog 1)
- MEAF6 (MYST/Esa1 associated factor 6)
- D2HGDH (D-2-hydroxyglutarate dehydrogenase)
- ABLIM1 (actin binding LIM protein 1)
- CARD19 (caspase recruitment domain family member 19)
- SEMA6C (semaphorin 6C)
- VPS16 (VPS16 core subunit of CORVET and HOPS complexes)
- DBT (dihydrolipoamide branched chain transacylase E2)
- ELOVL6 (ELOVL fatty acid elongase 6)
- AXIN1 (axin 1)
- RABGAP1 (RAB GTPase activating protein 1)
- TFDP1 (transcription factor Dp-1)
- KCTD19 (potassium channel tetramerization domain containing 19)
- CAMKK2 (calcium/calmodulin dependent protein kinase kinase 2)
- ECHDC3 (enoyl-CoA hydratase domain containing 3)
- ZNF613 (zinc finger protein 613)
- FKBP5 (FKBP prolyl isomerase 5)

Gene list: ZNF839
zinc finger protein 839.  (NCBI Entrez Gene Database, 55778)
